Organism: Homo sapiens
Source: Harmonizome dataset Tahoe Therapeutics Tahoe 100M Perturbation Atlas
Set type: drug perturbation
Association: gene-drug perturbation associations by differential expression of gene following drug perturbation
Measurement: gene expression by RNA-seq

Increased expression (100):
- PLEC (plectin)
- EFNA5 (ephrin A5)
- AHNAK (AHNAK nucleoprotein)
- SMAD3 (SMAD family member 3)
- MYH9 (myosin heavy chain 9)
- HSPA8 (heat shock protein family A (Hsp70) member 8)
- FLNB (filamin B)
- ASAP1 (ArfGAP with SH3 domain, ankyrin repeat and PH domain 1)
- ABTB3 (ankyrin repeat and BTB domain containing 3)
- FMNL2 (formin like 2)
- MBOAT2 (membrane bound glycerophospholipid O-acyltransferase 2)
- AKAP12 (A-kinase anchoring protein 12)
- DOCK5 (dedicator of cytokinesis 5)
- TGM2 (transglutaminase 2)
- SPTBN1 (spectrin beta, non-erythrocytic 1)
- ASAP2 (ArfGAP with SH3 domain, ankyrin repeat and PH domain 2)
- PMM2 (phosphomannomutase 2)
- PTK2 (protein tyrosine kinase 2)
- FLNA (filamin A)
- RUNX1 (RUNX family transcription factor 1)
- ITPR3 (inositol 1,4,5-trisphosphate receptor type 3)
- MAP4K4 (mitogen-activated protein kinase kinase kinase kinase 4)
- ABTB2 (ankyrin repeat and BTB domain containing 2)
- MPRIP (myosin phosphatase Rho interacting protein)
- EIF3A (eukaryotic translation initiation factor 3 subunit A)
- HNRNPA2B1 (heterogeneous nuclear ribonucleoprotein A2/B1)
- CHST11 (carbohydrate sulfotransferase 11)
- THSD4 (thrombospondin type 1 domain containing 4)
- BMP6 (bone morphogenetic protein 6)
- TRRAP (transformation/transcription domain associated protein)
- SAMD4A (sterile alpha motif domain containing 4A)
- PALM2AKAP2 (PALM2 and AKAP2 fusion)
- OGA (O-GlcNAcase)
- HIVEP2 (HIVEP zinc finger 2)
- TRIO (trio Rho guanine nucleotide exchange factor)
- PPARD (peroxisome proliferator activated receptor delta)
- HNRNPU (heterogeneous nuclear ribonucleoprotein U)
- CTBP2 (C-terminal binding protein 2)
- CAPRIN2 (caprin family member 2)
- SEPTIN9 (septin 9)
- PCSK5 (proprotein convertase subtilisin/kexin type 5)
- NCOR2 (nuclear receptor corepressor 2)
- EEF1A1 (eukaryotic translation elongation factor 1 alpha 1)
- RASA3 (RAS p21 protein activator 3)
- AGAP1 (ArfGAP with GTPase domain, ankyrin repeat and PH domain 1)
- ATP13A3 (ATPase 13A3)
- GRB10 (growth factor receptor bound protein 10)
- ANO6 (anoctamin 6)
- ZMIZ1 (zinc finger MIZ-type containing 1)
- EXT1 (exostosin glycosyltransferase 1)
- SPTAN1 (spectrin alpha, non-erythrocytic 1)
- PPP1R15A (protein phosphatase 1 regulatory subunit 15A)
- FTH1 (ferritin heavy chain 1)
- TLN1 (talin 1)
- DSPP (dentin sialophosphoprotein)
- ZEB1 (zinc finger E-box binding homeobox 1)
- NCKAP1 (NCK associated protein 1)
- INTS6 (integrator complex subunit 6)
- GBE1 (1,4-alpha-glucan branching enzyme 1)
- SLC5A3 (solute carrier family 5 member 3)
- MCL1 (MCL1 apoptosis regulator, BCL2 family member)
- NABP1 (nucleic acid binding protein 1)
- MYO5B (myosin VB)
- EHBP1L1 (EH domain binding protein 1 like 1)
- NPAS2 (neuronal PAS domain protein 2)
- APBB2 (amyloid beta precursor protein binding family B member 2)
- ARHGEF2 (Rho/Rac guanine nucleotide exchange factor 2)
- KLC1 (kinesin light chain 1)
- TBC1D22A (TBC1 domain family member 22A)
- KIRREL1 (kirre like nephrin family adhesion molecule 1)
- PDLIM5 (PDZ and LIM domain 5)
- BCAR3 (BCAR3 adaptor protein, NSP family member)
- HAPSTR1 (HUWE1 associated protein modifying stress responses)
- ANKRD11 (ankyrin repeat domain 11)
- BCL2L1 (BCL2 like 1)
- AHNAK2 (AHNAK nucleoprotein 2)
- NRIP1 (nuclear receptor interacting protein 1)
- DIP2B (DIP2 acetate--CoA ligase B (putative))
- NAB1 (NGFI-A binding protein 1)
- CANX (calnexin)
- CHD7 (chromodomain helicase DNA binding protein 7)
- IMMP2L (inner mitochondrial membrane peptidase subunit 2)
- MGAT5 (alpha-1,6-mannosylglycoprotein 6-beta-N-acetylglucosaminyltransferase)
- UBR5 (ubiquitin protein ligase E3 component n-recognin 5)
- NIBAN2 (niban apoptosis regulator 2)
- AFDN (afadin, adherens junction formation factor)
- EIF4B (eukaryotic translation initiation factor 4B)
- PRELID2 (PRELI domain containing 2)
- GOLGA3 (golgin A3)
- ZNF638 (zinc finger protein 638)
- DYNC1H1 (dynein cytoplasmic 1 heavy chain 1)
- LARP4B (La ribonucleoprotein 4B)
- HIVEP1 (HIVEP zinc finger 1)
- RBM19 (RNA binding motif protein 19)
- DOCK1 (dedicator of cytokinesis 1)
- DHFR (dihydrofolate reductase)
- UBR4 (ubiquitin protein ligase E3 component n-recognin 4)
- EIF4A2 (eukaryotic translation initiation factor 4A2)
- DNAJB6 (DnaJ heat shock protein family (Hsp40) member B6)
- ENTPD7 (ectonucleoside triphosphate diphosphohydrolase 7)

Decreased expression (100):
ARPC1B, TMSB10, GAPDH, VIM, KLK10, PABPC1, TPT1, F3, HMGA1, POTEF, PTMA, SACK1A, B2M, DHRS9, S100A10, UBC, FTL, TXNIP, SMURF1, S100A11, RABGEF1, TMBIM1, MUC17, LDHA, ARPC1A,
CD55, S100A6, GPRC5A, LMO7, RPL12, PERP, RPL35A, PGK1, MXD1, RPL37A, TAX1BP1, LY6E, RIOK3, ZFP36L1, ARPC2, RPS21, RPL31, EGR1, EIF1, RPS13, RPL23, ERO1A, ITGA2, RPL8, TM4SF1,
RPLP2, RPS3, RPS8, IFI6, SMC3, KCNK1, S100A4, CEACAM6, TPM4, UBE2B, LAMA4, ACTG1, RPL30, SKAP2, SH3BGRL3, RPLP1, RPL37, SLC38A2, CEACAM5, RPS25, CD59, RPL34, RPS14, CAP1, RPL36A,
PPDPF, RPS23, AKAP9, LAMB3, LRRFIP1, LAMC2, RPS6, PFN1, MYL12B, EIF2AK2, RAB7A, TXNRD1, CHCHD2, KLF6, RPS24, VCAN, RPS27A, UBA6, YWHAB, RPL28, GNAS, RPS19, RPL9, RNASE1, RPLP0

Gene set: Sodium Salicylate_AsPC-1
Sodium Salicylate perturbation in AsPC-1 cell line (Tahoe Therapeutics)
